Catechol-195 mg/kg in Saline-Rat-Kidney-1d
Rattus norvegicus, Enrichr library DrugMatrix

Set type: genes differentially expressed in rat or human cells and tissues after a compound
Resource: https://ntp.niehs.nih.gov/drugmatrix/

Up-regulated or higher (317):
Ndufv2, Psma2, Ppp1ca, As3mt, Tmed7, Hikeshi, Eef1b2, Dram2, Rpl32, Mrps25, Gc, Ldhal1, Cox7a2l, Amfr, Actl6a, B3galnt1, Wls, C1galt1c1, Defb1, Mpc1, Gbe1, Ppp1r36, Atp1a3, Hp, Rbis,
Acsl4, Zfp36l1, Wdr11, Slco1a1, Pdcd6ip, Usp33, Txndc12, Uqcc2, Nlgn2, Aadat, Tgoln2, LOC103690178, Pip4k2c, Gclm, Atp1b1, Higd2a, Rps10, Acadm, Ranbp9, Rarres2, Dnajc15, Ctsf, Ybx3, C5h1orf210, Pacc1,
Tmem14c, Chmp5, Pebp1, Cib1, Rab11a, Washc3, Aldh6a1, Zfp746, C1h11orf58, Sar1b, Rhoc, Psme1, Tacr1, Chchd3, Hif1a, Pfdn5, Cct2, Hmgb1, Ndufs2, Rpsa, Gnpnat1, C18h18orf32, Ubxn6, Rpl35a, Fbxo9,
HIAT1, Mrpl53, Rbp1, Slc9a3, Fth1, Ubl3, Pth2r, Tceal8, Pef1, Glod5, Rps3a, Txn1, Gprc5c, Faap24, Serpina3c, Ggh, Slc2a5, Tmem208, Commd6, Cpeb4, Sult1c2a, Park7, G3bp2, Hpgd, Hypk,
Rpl13a, Apoo, Cox7b, Sub1, Reck, Enpep, Lyz2, Atp6v0e2, Sorbs1, Hdac6, Adora3, Tff3, Ccdc126, Mrps7, Zfand6, Brk1, Fabp1, Map4k3, Srsf11, Pnpt1, Khk, Cnn3, Slco1a8, Rnpc3, Anxa1,
Apoc1, Ppa1, Rab5if, Slc30a9, Lactb2, Nme2, Psmb10, Tnfsf12, Calm3, Abhd14a, Glrx3, Tmem223, Babam2, Farsb, Rbm3, Ankrd10, Tm9sf2, LOC690109, Lamb1, Cops4, Vegfa, Rps20, Ahcy, Nfe2l2, Gpx3,
Ndufb8, Rps8, Cdc50a, Ltap1, Gchfr, Dusp11, Hnrnpm, Arf4, Rsrc2, Hprt1, Cdh1, Pts, Rnase4, Rsl1d1, Pnp, Gnmt, Hmga2, Wtap, Bckdhb, Churc1, Itm2c, Mrpl16, Uqcrc2, Mob4, Popdc2,
Timm10, Dusp7, Stmn1, Ythdf3, Psmb3, Rps17, Nptxr, Bnip3l, Rtcb, Mmp14, Eif2s1, Hsd17b10, Mdh2, Uqcrh, Hnmt, Alb, Bsg, Mif, Med21, G0s2, Cope, Mrpl32, Dennd6a, Irak2, Ncbp1,
Apoa1, Pop5, Hao2, Tmem135, Fmc1, Brox, Memo1, Btf3, Timm8a1, Tmem183a, Chpt1, Luc7l2, Arl6ip5, Grpel1, Pex5, Tfam, Mat2b, Selenop, Nptn, Mcrip2, Mrpl41, Apoa2, Col4a5, Ran, Prpf4b,
Rida, Ndufs6, Hspe1, Cdo1, St3gal6, Sod1, Timm13, Ibsp, Sfpq, Inhbe, Mtx2, Dnaja2, Mrpl9, Sctr, Rbm18, Snrpb, Nedd8, Cmbl, Bbs2, Cxcl12, Atp6v0b, Ciao2a, Arpc1a, Slc22a1, Taf11,
RGD1565157, Pdcd2, Pisd, Psmb7, Mcee, Vps51, Yipf1, Erlin1, Ppp1cb, Pfdn1, Tomm20, Pcbp1, Glul, Pecr, Selenoh, Tmem205, Trpm7, Kdelr2, Hspa8, Itpa, Rps5, Crb3, Psma5, Ankrd13c, Mgst1,
Clk4, Inmt, Rmdn1, Umod, Auh, Tbca, Cltrn, Rbbp7, Usp3, Gclc, Mgmt, Gstp1, Bola3, Macrod1, Lage3, Prpsap2, Atp5f1a, Psmb4, Comt, Atp5mc1, Cstb, Vps29, Lypla1, Ywhae, Snx2,
Hadhb, Selenof, Hdip1, Mrps33, Krcc1, Id2, Rps7-ps20, Banf1, Uba2, Yrdc, Mccc1, Ube2b, Emc2, L3hypdh, Rpl39, Bkgd, Pdcd6

Down-regulated or lower (283):
Abcc4 Abhd14b Acaa2 Acox1 Acp5 Acsm2 Acta2 Acy1 Acyp1 Add3 Agxt2 Ak3 Akr1a1 Akr7a3 Anapc5 Anp32a Anpep Ap2m1 Apcs Arl2bp Atp1b3 Atp2b1 Atp5f1d Atp5mc2 Atp5mc3
Atp5pb Atp5po Atp6ap2 Atp6v1a Atrnl1 Axin1 Bet1 Bex3 Btbd2 C13h1orf115 C1qbp Ca2 Ca3 Calb1 Cbs Cbx6 Ccdc47 Ccs Cd63 Cd74 Cdc42 Cela1 Cfl1 Chd1l Cisd3
Clp1 Cndp1 Cnpy3 Coa5 Col4a1 Copb2 Copg1 Cotl1 Cox14 Cox5a Cpd Cpq Crtap Cryab Cryz Ctbp1 Ctdsp1 Cuta Cx3cl1 Cxxc5 Cycs Cyp2e1 Cyp4a8 Dab2ip Dcxr
Ddc Ddx6 Degs1 Dnpep Dpp7 Dus1l Dusp3 Dynll2 Eci3 Egf Eif4g2 Eif5 Entpd4 Epb41l5 Epcam Ephx1 Ephx2 Eps8 Erp29 Esd Etf1 Ethe1 Etnk1 Fads1 Fbxw11
Fbxw5 Fmo1 Folr1 Furin Fxyd2 G6pc1 Gadd45a Gal Galnt11 Gamt Gars1 Glb1 Glmp Gnb1 Grn Gsta2 Gstt3 Haao Hand1 Hk1 Hmgn1 Hnrnpa1 Hsbp1 Hspa5 Iah1
Idh3g Igfbp5 Ip6k1 Kank1 Kdelr1 Klf9 Klk1b3 Kmt5a Lamp1 Larp4b Ldha Ldhb Lhpp Lias Lrp2 Lrpap1 Ltbp4 Maf Marchf6 Mbd3 Med25 Mgll Micos10 Mpp1 Mpst
Mrfap1 Mrps12 Mrps16 Msrb1 Mxd4 Myadm Myh9 Napa Nat8f3 Ndufa5 Ndufaf8 Ndufb10 Ndufs7 Nedd4 Nfib Nherf1 Nit1 Npm1 Nr2f2 Odc1 Osgin1 Oxa1l P4hb Pah Palm2akap2
Pccb Pck1 Pdia3 Pgam1 Pgap6 Pgk1 Plau Plpp2 Plpp3 Pnpla2 Ppp2r1b Ppp3ca Prdx1 Prkar2a Prlr Psat1 Psma1 Psma4 Psmd4 Psmg1 Pttg1ip Pxmp4 Pyroxd2 R3hcc1 Rab11b
Rab29 Rack1 Rad23b Rbm8a Rbpms2 Rere Retsat RGD1561181 Rhcg Rnasek Rnf10 Rnf5 Rpl10 Rpl10a Rpl12 Rpl23 Rpl29 Rps11 Rps15 Rps19 Rraga RT1-Da Rtl8a Sdcbp Sdhb
Secisbp2l Selenbp1 Sf3b2 Sft2d2 Slc17a5 Slc19a1 Slc22a18 Slc25a10 Slc25a3 Slc27a2 Slc37a4 Slc3a1 Slc48a1 Slc4a4 Slc6a8 Slc7a7 Smpd1 Snw1 Snx3 Sparc Spp1 Spp2 Sptbn1 Srrm2 Srsf5
Stard7 Dst Sumo3 Sypl1 Taldo1 Tardbp Tatdn2 Tcea3 Tceal9 Tcp1 Thada Tln1 Tmbim6 Tmed10 Tmed9 Tmem176a Tns1 Tor1b Tpt1 Trappc1 Trim28 Tsc22d1 Tsc22d4 Tst Tubb4b
Txnip Uap1l1 Use1 Vdac2 Wbp2 Wdfy1 Xpo7 Xylb
